TOMM5
Homo sapiens, Enrichr library LINCS L1000 CRISPR KO Consensus Sigs

Set type: genes differentially expressed after knockdown, knockout, mutation or overexpression of the named gene
Resource: https://maayanlab.cloud/sigcom-lincs/#/Download

Up-regulated or higher (245):
ADA, ADM, AHNAK2, ALDH3B1, ALPL, ANXA1, AQP3, ATOX1, ATP6V1F, BAMBI, BANF1, BBOX1, BCAT1, BCL11A, BID, BIK, C1QBP, C3, CA12, CA2, CALML3, CALR, CAPG, CASP2, CAST,
CD55, CD59, CD74, CDKN1A, CEMIP, CFB, CFD, CHEK2, CIAO3, CIB1, CITED2, CLCA2, CLDN10, CLTB, CNN2, CNOT4, COCH, COQ8A, COXFA4L2, CPA4, CRABP2, CRCT1, CRIPT, CRNN, CRYBG1,
CSRP2, CST6, CSTA, CSTB, CXCL8, CYB5A, CYP27B1, DAXX, DDX3Y, DEFB1, DHRS9, DNAJB1, DNMT3A, DSC3, DSG3, DSP, ECM1, EIF1AY, EMX2, ENTPD3, EPHA1, EYA2, F2RL1, FABP5, FBN2,
FGFBP1, FGFR3, FLT3, FOXC1, FOXD1, FSCN1, FST, FTH1, FXYD2, GADD45A, GAPDH, GJA1, GLOD4, GPNMB, GPR137B, GPRC5A, GRB7, GSTP1, GTF2E1, HDDC2, HIGD2A, HMGA1, HOXC10, HSPA2, HSPH1,
HTRA1, IGSF3, IL1RN, IMP4, IPO13, IRF6, ISG20, IVL, JPT1, JUP, KCNN1, KLK10, KLK11, KLK13, KRT13, KRT14, KRT15, KRT16, KRT17, KRT23, KRT5, KRT6A, KRT6B, KYNU, LAD1,
LCN2, LIPA, LOX, LY6D, LYPD3, LYZ, MAGEA3, MAGEA6, MAL, MALL, MEIS1, MKNK2, MLF1, MME, MPHOSPH6, MREG, MRPL18, MT1G, MT1H, MT1HL1, MT1X, MUC5AC, NDRG1, NDUFB5, NOTCH3,
NT5E, PCOLCE, PERP, PI3, PITX1, PKM, PKP1, PLAUR, PLK2, PLPPR4, POLD4, PPIH, PPL, PPP1R3C, PRAME, PRDX6, PRKAR2B, PSCA, PTX3, PYCARD, RAB25, RALB, RAP1B, RGS10, RGS4,
RHCG, RND3, RPL14, RPL36, RPS4Y1, RPS5, RWDD2B, S100A14, S100A2, S100A7, S100A8, S100A9, SCEL, SDC1, SERPINB1, SERPINB2, SERPINB3, SERPINB4, SERPINH1, SGK1, SHROOM2, SINHCAF, SLC25A14, SLC2A1, SLC31A2,
SLC4A1, SLPI, SMAGP, SPINK5, SPRR1A, SPRR1B, SPRR2B, SPRR3, SRPRB, SSBP3, STAR, STATH, STC1, STC2, STEAP1, SYNGR3, TACSTD2, TAPBP, TFRC, TGFA, THBS2, TIMM22, TM4SF1, TMEM45A, TMPRSS11D,
TNFAIP3, TNFRSF11B, TNNT1, TP63, TPM4, TREM1, TRIM29, TSPAN1, TSPO, UBE2L6, UBFD1, UPK1B, VAMP2, VAMP8, VDAC2, VSNL1, WASF1, YBX1, YPEL5, ZIC1

Down-regulated or lower (246):
PLPP3, KIF14, FGFR1, AKAP12, ADH1B, GIMAP4, TCIM, MYRF, PNMA1, CLEC2B, DDAH1, KIF5B, CDK5RAP3, RBPMS, ANKRD10, CPE, BTBD3, PER3, IQGAP2, GOLGA8H, SCRIB, UPF3A, NAV2, GATA6, PCYOX1,
SCGB2A2, GPR65, EGR3, ANOS1, STON1, NDNF, TIMP3, CCNB1, PRKCB, ABCA8, ACSL5, GIMAP6, SLC22A3, PTN, TSPAN8, EPHB2, PLN, TBX3, ENPP1, OLFM4, HNRNPR, SRSF1, DDHD2, EPB41L3, SCD,
EDNRA, NRCAM, EFNB2, FGL2, PDLIM5, CCL8, RUFY3, SLC39A6, PCDH9, FBN1, NR1D2, ZKSCAN1, DHFR, JMJD6, LAPTM4B, NFIB, DACH1, ZNF12, PRC1, KCND3, LUM, IL13RA2, ENC1, TCEAL9, CPVL,
NOTCH2NLA, CREB1, MYH11, LUC7L3, TM9SF3, S100P, HAUS2, HEY2, CCN2, PTPRN2, NR2F1, CHN2, C7, PAGE4, DPY19L1, FERMT2, JMJD1C, PDE4D, IPO9, LGALS1, ENPP2, SYNJ2, DYNC1LI2, CCL4, SYNE1,
KIF3A, SCG5, GBP1, CD93, PRUNE2, MYO5C, UBE2S, RAP2A, EIF4G1, CXCL11, SCGB1D2, PON3, PUF60, MAF, CASP10, NAA15, RXRA, AZGP1, CDH17, ADAM22, GNA11, FUT8, PCSK5, PTP4A3, ADGRF5,
KANK2, SLCO1B3, FOXF1, GZMA, HLA-DPB1, COL4A6, IRS2, ZDHHC6, TFF3, RPS6KA5, CANT1, CXCL10, LGR4, RNASE1, MERTK, MGP, KCTD14, PBK, CHD4, TENT4A, FRZB, SNX1, TMSB15A, KIF20A, MATN2,
CDH11, QKI, CDC20, MYLK, IGF1, PTGIS, GAREM1, CDC42EP3, GLIPR1, ZBTB20, ZBTB38, ZEB1, GASK1B, ITGAL, MTMR11, IFI44L, DEGS1, HEPH, ABAT, FBLN5, SFRP4, PLXNA2, PDK3, SETD5, COL4A3,
CCND2, DAPK1, LIPG, DLC1, HHEX, MBP, NUCKS1, ANXA6, GOLGA8A, ID4, AGR2, HELLS, RGS5, NDC80, NFATC3, PTK2, USP7, PTCH1, PDGFRA, PLPP1, SIDT2, BST2, PRDX2, NID1, TNFRSF17,
CAVIN1, COL14A1, PDLIM3, PLXNC1, ADD1, SORD, SLIT2, ARL4A, TGOLN2, NFASC, SNX7, PTGER4, DIXDC1, SPARCL1, OGN, PDIA3, EGR2, RAD23B, LGR5, FXYD6, A2M, RCAN2, RHOBTB3, NECTIN3, JAM3,
ARGLU1, ALDH1A2, CCR2, TPD52, CADM1, MAGED1, FABP1, JCHAIN, NCAM1, ALDH1A1, MPPED2, GEM, SLAMF7, CCN1, SEMA6A, BMPR1A, HPGD, HMGB2, TOX3, HOXB6, PBX1
